# CPC006 MCF7 6H-bi 2536-10.0

Organism: Homo sapiens
Source: Enrichr library LINCS L1000 Chem Pert
Set type: genes differentially expressed after treatment with a drug or compound
Resource: https://clue.io/

Up-regulated or higher (193):
NRF1, C11orf71, NR0B2, TMEM230, RPA1, PRCP, IL22RA1, NEU2, HSPA1L, AASS, F10, FRS2, DCPH1, EPOR, PNP, PRX, CAMK2B, CEP68, PLS1, TRIM2, IGF2R, CCHCR1, ATP6V0A2, ITGA8, LHCGR,
ADH5, CDS2, REEP4, TANC2, PPP6R1, ANK1, AOX1, GRID2, CLASP2, ALOX5AP, RSU1, CD27, RREB1, MAPKBP1, CBFA2T2, CYBB, KLHL20, CACNA1D, ENSA, CNPPD1, ATF4, H2BC4, PROM1, IGHM, NPAS1,
CHRDL1, ELP4, TALDO1, NPEPL1, P4HTM, RAD50, ADCYAP1, TAF1A, ABI2, DYRK2, SLC19A4P, DHRS12, CCND2, AP1S1, DNAJC9, ZNF91, ACOX3, DENND5B, CALD1, RASL12, ASGR2, NOTCH1, C1orf116, PPFIBP1, NFIB,
EI24, ZKSCAN5, C2CD2L, TEAD3, EGFR, KCNK1, TBC1D9B, BCL7C, RAB3GAP2, CFH, NPHP4, CNMD, IFT122, KRIT1, COL1A1, CCKBR, GALR1, CDC14B, GOLGA2, TAF4, APBB2, AKAP9, CCDC144A, NAXD, NOP14-AS1,
CLTA, LTBP4, IGFBP1, PPFIBP2, CLDND1, HAB1, CAV1, PDE4A, TDRD3, PPIA, IGFALS, DPT, CSF2RA, AVEN, CDC14A, ITPR1, CALCRL, GHR, CLEC10A, HSPH1, PIGF, BAIAP2, CDC45, BAP1, CCDC59,
ANKRA2, ENDOU, APPBP2, ASAP2, HOMER2, AMDHD2, BRCA2, IFNGR1, ASH1L, NPM1, COPE, JMJD7, HLA-DRA, ITIH4, CD4, EEF1D, PAGR1, HUS1, SEC63, HNRNPA3, IFNW1, JUN, WWC2, APOC4, CNOT1,
NRG1, COPZ1, GTF2H3, CAPG, GCFC2, ARMC6, KAZALD1, ENPP1, SORBS3, DCLK1, HTR3A, APOE, SZRD1, CLU, TCP11L1, KCNMA1, ASS1, OGFRL1, DNASE1L3, PTMA, MIA2, ATXN2L, BAX, APMAP, DTX2,
ABCA5, ATN1, HTR5A, GZMH, ALMS1, CIZ1, KIF15, SYNRG, GGA2, DBH, CRISP1, APRT, ALG12, TLL2, ACAA2, ARPC2, LIN7A, KIF22

Down-regulated or lower (129):
- AASDHPPT (aminoadipate-semialdehyde dehydrogenase-phosphopantetheinyl transferase)
- ABHD4 (abhydrolase domain containing 4, N-acyl phospholipase B)
- ACHE (acetylcholinesterase (Yt blood group))
- ACTR2 (actin related protein 2)
- ADAM12 (ADAM metallopeptidase domain 12)
- ADD3 (adducin 3)
- AGK (acylglycerol kinase)
- ALX3 (ALX homeobox 3)
- AMIGO2 (adhesion molecule with Ig like domain 2)
- AMMECR1 (AMMECR nuclear protein 1)
- ANXA11 (annexin A11)
- APOB (apolipoprotein B)
- ARAP2 (ArfGAP with RhoGAP domain, ankyrin repeat and PH domain 2)
- ARF1 (ARF GTPase 1)
- ARHGAP15 (Rho GTPase activating protein 15)
- ARHGAP25 (Rho GTPase activating protein 25)
- ARL3 (ARF like GTPase 3)
- ARNT2 (aryl hydrocarbon receptor nuclear translocator 2)
- ASF1A (anti-silencing function 1A histone chaperone)
- ASMT (acetylserotonin O-methyltransferase)
- ATAT1 (alpha tubulin acetyltransferase 1)
- ATP2A3 (ATPase sarcoplasmic/endoplasmic reticulum Ca2+ transporting 3)
- ATP2C1 (ATPase secretory pathway Ca2+ transporting 1)
- ATP6V1D (ATPase H+ transporting V1 subunit D)
- B3GALT1 (beta-1,3-galactosyltransferase 1)
- BAHCC1 (BAH domain and coiled-coil containing 1)
- BCR (BCR activator of RhoGEF and GTPase)
- C2 (complement C2)
- CADM4 (cell adhesion molecule 4)
- CALML5 (calmodulin like 5)
- CAMK2B (calcium/calmodulin dependent protein kinase II beta)
- CAPN2 (calpain 2)
- CAPZB (capping actin protein of muscle Z-line subunit beta)
- CARMIL1 (capping protein regulator and myosin 1 linker 1)
- CASP10 (caspase 10)
- CASP3 (caspase 3)
- CCDC33 (coiled-coil domain containing 33)
- CD82 (CD82 molecule)
- CDC34 (cell division cycle 34, ubiquitin conjugating enzyme)
- CDK5RAP3 (CDK5 regulatory subunit associated protein 3)
- CDR1 (cerebellar degeneration related 1)
- CEP131 (centrosomal protein 131)
- CFLAR (CASP8 and FADD like apoptosis regulator)
- CGGBP1 (CGG triplet repeat binding protein 1)
- CHD3 (chromodomain helicase DNA binding protein 3)
- CHRNB1 (cholinergic receptor nicotinic beta 1 subunit)
- CISD1 (CDGSH iron sulfur domain 1)
- CLIC3 (CLIC family member 3)
- CLINT1 (clathrin interactor 1)
- CNDP2 (carnosine dipeptidase 2)
- COL8A1 (collagen type VIII alpha 1 chain)
- COPB2 (coat protein complex I subunit beta 2)
- CRB1 (crumbs cell polarity complex component 1)
- CRHR2 (corticotropin releasing hormone receptor 2)
- CYP1A1 (cytochrome P450 family 1 subfamily A member 1)
- DCBLD2 (discoidin, CUB and LCCL domain containing 2)
- DDT (D-dopachrome tautomerase)
- DHRS2 (dehydrogenase/reductase 2)
- DMAC2L (distal membrane arm assembly component 2 like)
- DNAH17 (dynein axonemal heavy chain 17)
- DNAJC4 (DnaJ heat shock protein family (Hsp40) member C4)
- DOK4 (docking protein 4)
- DPP6 (dipeptidyl peptidase like 6)
- DRAM1 (DNA damage regulated autophagy modulator 1)
- DSP (desmoplakin)
- DTX3 (deltex E3 ubiquitin ligase 3)
- DUS2 (dihydrouridine synthase 2)
- DUSP1 (dual specificity phosphatase 1)
- EIF2AK1 (eukaryotic translation initiation factor 2 alpha kinase 1)
- EIF4A1 (eukaryotic translation initiation factor 4A1)
- ELK4 (ETS transcription factor ELK4)
- EPHB1 (EPH receptor B1)
- ERAP1 (endoplasmic reticulum aminopeptidase 1)
- ERG28 (ergosterol biosynthesis 28 homolog)
- FBXO11 (F-box protein 11)
- FFAR3 (free fatty acid receptor 3)
- FGD6 (FYVE, RhoGEF and PH domain containing 6)
- FPR3 (formyl peptide receptor 3)
- GABRR2 (gamma-aminobutyric acid type A receptor subunit rho2)
- GALNT7 (polypeptide N-acetylgalactosaminyltransferase 7)
- GAR1 (GAR1 ribonucleoprotein)
- GATA3 (GATA binding protein 3)
- GBP1 (guanylate binding protein 1)
- GIP (gastric inhibitory polypeptide)
- GNG11 (G protein subunit gamma 11)
- GNPDA1 (glucosamine-6-phosphate deaminase 1)
- GPR161 (G protein-coupled receptor 161)
- GUF1 (GTP binding elongation factor GUF1)
- HADHB (hydroxyacyl-CoA dehydrogenase trifunctional multienzyme complex subunit beta)
- HIF1AN (hypoxia inducible factor 1 subunit alpha inhibitor)
- HROB (homologous recombination factor with OB-fold)
- ICAM1 (intercellular adhesion molecule 1)
- IFNA2 (interferon alpha 2)
- IPO9 (importin 9)
- KLK8 (kallikrein related peptidase 8)
- LPGAT1 (lysophosphatidylglycerol acyltransferase 1)
- LRP10 (LDL receptor related protein 10)
- LSM5 (LSM5 homolog, U6 small nuclear RNA and mRNA degradation associated)
- MACF1 (microtubule actin crosslinking factor 1)
- MNAT1 (MNAT1 component of CDK activating kinase)
- MTDH (metadherin)
- MYL9 (myosin light chain 9)
- NRAS (NRAS proto-oncogene, GTPase)
- NSD2 (nuclear receptor binding SET domain protein 2)
- NUSAP1 (nucleolar and spindle associated protein 1)
- PCM1 (pericentriolar material 1)
- PKP1 (plakophilin 1)
- PLA2G15 (phospholipase A2 group XV)
- PRB1 (proline rich protein BstNI subfamily 1)
- PRR15L (proline rich 15 like)
- PSMB10 (proteasome 20S subunit beta 10)
- PSMC6 (proteasome 26S subunit, ATPase 6)
- PTK2B (protein tyrosine kinase 2 beta)
- PTPRK (protein tyrosine phosphatase receptor type K)
- PVRIG (PVR related immunoglobulin domain containing)
- RAP1GAP (RAP1 GTPase activating protein)
- RECK (reversion inducing cysteine rich protein with kazal motifs)
- RFX5 (regulatory factor X5)
- RPL28 (ribosomal protein L28)
- RPN1 (ribophorin I)
- SASH3 (SAM and SH3 domain containing 3)
- TCERG1 (transcription elongation regulator 1)
- TFDP1 (transcription factor Dp-1)
- TMCO1 (transmembrane and coiled-coil domains 1)
- TOP2A (DNA topoisomerase II alpha)
- TRAPPC6A (trafficking protein particle complex subunit 6A)
- TXNL4B (thioredoxin like 4B)
- USP14 (ubiquitin specific peptidase 14)
- WDR26 (WD repeat domain 26)
